# ethanol GSE66406 mcf7:367

Organism: Homo sapiens
Source: Enrichr library MCF7 Perturbations from GEO
Set type: genes differentially expressed in MCF7 cells after a perturbation
Resource: http://www.ncbi.nlm.nih.gov/geo/

Up-regulated or higher (315):
AARS2, AASDH, ACAD11, ACTR6, ADCY1, ADIPOR2, AGA, AGPAT5, AGR3, AHSA2P, ALCAM, ALG12, ANKRD12, ANO8, AP1G1, APPBP2, ARHGEF37, ARID4A, ARRDC3, ASCL1, ASXL2, ATOSA, BBX, BCLAF3, BEGAIN,
BMI1, BMP5, BNIP2, BST2, CALCR, CARF, CASD1, CATSPERG, CCDC120, CCDC126, CCDC14, CCDC146, CCDC148, CCDC170, CDK12, CENPF, CEP290, CEP57, CEP95, CHD7, CHIC2, CHST1, CLDN12, CLDND1, CLK4,
CMTM6, CMYA5, CNNM1, CNOT6, COL7A1, CPEB4, CPSF6, CRAMP1, CRIM1, CSPP1, CYP26B1, DCAF1, DCAF10, DCDC2, DDX46, DDX60, DENND11, DEPTOR, DHX32, DHX40, DTD2, DTX3L, DVL3, ECI1, EEA1,
EFHC1, ELOVL2, ENPP4, EXPH5, FAM151B, FCHO2, FEM1C, FMNL2, FNBP4, FOS, FOXN2, FRAS1, FUBP3, FZD6, GABRP, GALC, GALNT4, GCA, GLCE, GMCL1, GOLM2, GORAB, GPRIN1, GRHL2, HELZ2,
HERC1, HERC6, HLTF, HNRNPH1, HOXB5, HPS3, HSPA4L, IFI27, IFI44, IFI6, IL13RA1, INSIG2, IRF9, ITGAV, ITPRID2, JAK2, KCTD3, KDM3B, KDM4A, KHDC4, KIF15, KIF22, KLF4, KTN1, LMBR1,
LOC286254, LSMEM1, LUC7L3, MAD2L1, MAN1A1, MAP10, MAP3K12, MAP3K21, MARCHF7, MARF1, MCEE, MED13L, METTL3, MFAP1, MFN2, MIB1, MIER3, MINPP1, MIPOL1, MIR21, MIR611, MIR9-2HG, MIRLET7D, MIS18BP1, MITD1,
MKLN1, MKX, MORC3, MST1, MYB, NAB2, NBEAL2, NCKAP1, NECAB1, NEK7, NELL2, NEMP1, NINL, NLN, NOTCH1, NOVA1, NPHP3, NR1D2, NRCAM, NRIP1, NSRP1, NUP107, OAZ2, OGA, OLFML2A,
OSBP2, OSGEP, OXTR, PABPC4L, PARP10, PARP9, PCMTD2, PCNP, PDGFC, PER3, PERP, PHF3, PIK3CB, PIM2, PLEKHG4, PLEKHH2, PLXNA3, PNCK, PNISR, PNMA2, PNPLA8, POGLUT3, POLG2, POLR1F, PPP1CC,
PRKCI, PRPF38B, PRRC1, PRSS53, PSG9, PTPN13, PUM2, QNG1, RAB6B, RAMP3, RANBP9, RASIP1, RBL2, RBP7, RC3H2, RCBTB1, RDX, RESF1, REST, REV3L, RGPD8, RIF1, RIMOC1, RLN2, RNA18S5,
RNA28S5, RNF149, RNF170, RNF180, RNU1-28P, RNU4-2, RPL7A, RRAGC, SARAF, SASH1, SATB2, SCARNA11, SCUBE2, SEC23IP, SEL1L3, SEMA3C, SFXN1, SIRT1, SLC16A10, SLC25A40, SLC36A1, SLC38A9, SLC39A6, SLC6A14, SMARCAD1,
SNORA29, SNORA73A, SNORD12B, SNORD17, SNORD31, SNORD33, SNORD34, SNORD35A, SNORD3C, SNRK, SNX30, SPACA6, SPEN, SRSF11, STAG1, STAT1, STC2, STK17A, STRN3, SULF1, SYCP2, SYT3, TARDBP, TDRD5, TGM1,
TJP1, TMED10, TMED5, TMEM106A, TMEM161B, TMEM26, TMX3, TNFRSF11B, TOGARAM1, TRIM21, TRIM38, TRIP11, TRMT13, TRRAP, TRUB1, TXNIP, UBP1, UHRF2, UTP14C, VASH2, VEZF1, VPS4B, WDR19, XPNPEP1, YLPM1,
YPEL2, ZBTB10, ZBTB14, ZFAND1, ZFP14, ZIC3, ZKSCAN3, ZNF112, ZNF217, ZNF287, ZNF429, ZNF512, ZNF518A, ZNF83, ZZZ3

Down-regulated or lower (285):
KRT7, BRMS1, HIRIP3, CAPNS1, PSMC4, ATP5MJ, ARHGEF40, MCOLN1, PKM, RGL1, NANS, FOXO6, EPDR1, ZDHHC24, LINC01512, POLR3K, RUVBL2, BAK1, TPMT, TMEM140, PLEKHJ1, TSTD2, PHPT1, ARPC1B, IPCEF1,
CREB3, PRR21, SPMIP5, SRPRA, POLR2L, PRKAR2A, ANXA9, ELOVL7, TEKTIP1, ARMC6, SLC2A6, FZD5, PES1, PLK2, COPS6, CYC1, ANKRD39, A4GNT, RGS16, ME1, CCN5, UFSP1, LOC101927762, SERPINA3, ANAPC15,
VAMP8, LOC728323, GSS, EIF2B3, COMTD1, ALDH1A3, PRMT1, BPIFB1, MRPL24, ACOX3, PPP3CA-DT, BCL7C, BSPRY, TIGAR, LOC101927166, FSCN1, PLEKHS1, CAPN13, LOC101928714, DGCR6L, RPS6KB2, FLOT1, EXOSC8, DHRS3, NELFE,
MIR642A, F8A1, C18orf32, AMY1C, SCAMP2, ZNF76, DHCR24, MEX3A, GPRC5A, MORC2-AS1, MVD, PGD, FAM89B, SHARPIN, PGLS, VTCN1, INSL5, LOC153577, RPS23, NEUROG2, GOT2, SCARB1, LXN, TPM3P9, INTS7,
CDK2AP2, TLE2, LINC00323, DCAF13, SERTAD1, APOD, HAUS7, TGFBI, YKT6, MOK, NUTF2, GCAT, ALG9, ARHGDIB, DOT1L, VDAC1, SLC43A1, INAFM1, RHBDD2, MPND, TBL3, C2orf15, CAPZB, TSEN54, PLA2G10,
CSRP1, EXOSC5, SF3A2, SNRPC, COTL1, RHOD, OR7G3, RRAS, OAZ3, UBL4A, SSNA1, ACADS, PPAN, WDR46, IGFBP1, MRPL38, PGP, FIS1, SF3B5, RAC3, SNHG28, MFGE8, KIFC3, LGALS1, EMP2,
CYP1A1, SYNPO, FDX2, CHCHD6, NTAQ1, REP15, TRIM65, PUS3, CHP1, SNX17, RBM3, CCDC86, ZYX, SLC35A4, TMEM81, BPNT1, SNAI2, SNAR-A1, AGAP2-AS1, ACTG2, ARPC1A, MAP3K7CL, MED27, C8orf82, HSD17B10,
UQCC2, CBARP, TMEM106C, ERP27, YIPF2, FBXL19, C19orf33, CD52, STXBP2, SPATC1L, HEXA-AS1, VAT1L, RPUSD1, HSD17B6, RPL29, CLEC3A, GPI, TMUB1, WDFY3, DNASE1, UXS1, MALL, TOR3A, NDUFA11, BCAT2,
ZNF593, EHD4, ELOVL1, THOP1, GPX3, ALDH16A1, STX10, CLPTM1L, RALGAPB, COMMD1, PLEKHB2, ID2-AS1, TBX21, BATF, SIAE, BCL2L1, RBBP8NL, KRT18, SPINDOC, EGLN3, MRPL48, TELO2, SNN, OR2H2, RASA4CP,
PIGS, AKR1B1, OVCH1, HNRNPA3, SHKBP1, LMCD1, IGFBP2, RNASEH2A, EIF3CL, NT5DC2, MSRB1, EPHX1, TOMM22, CLEC18C, RELL2, COX5A, MIR1914, FAM162A, QTGAL, MZT2A, MGRN1, TNIP1, ALKBH7, CENPV, KCNJ18,
MSX2, NQO2, NISCH, PDLIM1, PI4K2A, MTMR12, SLC27A4, S100A9, RASD1, PRR20D, CYSRT1, CLMB, PPP1R7, JOSD2, DHRS2, METRN, ENTPD3, TSPY3, ANXA3, OR7E37P, PGAM1, WDR82, NSUN3, EMC8, GRWD1,
LGI2, MRPS18A, ILKAP, PEDS1-UBE2V1, MYH14, PRELID1, DOK1, EZR-AS1, MTCH2, TRIP6

Study: GSE66406
